# NADK2

Organism: Homo sapiens
Source: Harmonizome dataset LINCS L1000 CMAP CRISPR Knockout Consensus Signatures
Set type: gene perturbation
Association: gene-gene associations by differential expression of gene A following perturbation of gene B
Measurement: gene expression by L1000 assay

NAD kinase 2, mitochondrial. This gene encodes a mitochondrial kinase that catalyzes the phosphorylation of NAD to yield NADP. Mutations in this gene result in 2,4-dienoyl-CoA reductase deficiency. Alternative splicing results in multiple transcript variants. [provided by RefSeq, Oct 2014] (NCBI Entrez Gene Database, 133686)

Increased expression (250):
PCNA, GNAS, S100P, SYNM, LTF, SRPX, SFRP1, F3, TCN1, KRT7, OLFM4, SCRG1, RPS4Y1, SORBS1, FHL1, RARRES1, ATP1A2, GABRP, ADH1B, LYZ, AKR1C2, CAB39, AMIGO2, CNN1, SERPINB5,
ACTG2, FABP4, PROM1, PLN, DDX42, PSCA, TFPI2, CSGALNACT1, CYP4F3, GOLGA8A, TIMP4, SPARC, TYMS, F5, PLIN1, HSD17B2, G0S2, MGP, CDCA4, CRISP3, UPK1B, MFAP5, IFIT1, TPM2, PCOLCE2,
GRIA2, ANXA3, CHRDL1, TRIM29, COL4A6, LIPG, ELK3, CYBA, CPS1, TMX4, CYTL1, ABCA8, TACSTD2, PNMA8A, PLAT, NT5E, ALOX5, CEACAM8, TGFBR3, ADIPOQ, AKR1C1, SLC2A10, FOXF1, S100B, MYH11,
ARHGEF6, TSPAN8, POLR2D, LGR5, SERPINA3, AGR2, CIAPIN1, DIPK1A, INAVA, IGFBP6, PTGIS, LRRC17, NFIB, DEFA4, ADAMTS1, CLC, DCHS1, SRGN, ABCA1, CFH, PLBD1, LUM, DMD, TM4SF1, EPHA3,
DMTF1, FERMT1, ARHGAP32, KANK1, TOP2B, MUC5AC, ARG1, LGALS3BP, AKR1C3, GMDS, ALDH1A3, TMEM47, CDC20, BCHE, DKK1, APOD, LMO2, S100A8, CKAP4, AGTR1, SRSF5, ALDH1A1, LECT2, MPDZ, MMP7,
LDLRAD4, CXCL5, C7, TLE4, OXA1L, ARHGDIB, DES, NID2, UGT2B28, TMEM100, IGF1, QPCT, SRC, ZIC1, CTSK, CYP1B1, ATP9A, SOX9, MAF, ACKR3, LEPR, MX1, CEP170, CAMK2N1, MMP8,
SMAD7, PRKACB, MIA, PLCB4, A2M, CDO1, MYBPC1, COL3A1, PLTP, KRT5, IFI44L, RGS2, SOX10, POU2AF1, S100A12, HLA-DQA1, ASPH, MLF1, ANXA10, THYN1, BHLHE41, NPY1R, SOBP, VPS35, ELF5,
PCDH9, TRPS1, MKKS, TRIM22, GALNT1, DDX21, YBX1, LMOD1, CYP2E1, SPOCK1, PDE8B, DPT, HMGA1, ISL1, CD69, C1S, EHF, FXYD3, CAMP, NOL4, RCAN1, ANXA1, TGFB1I1, TM4SF4, HEY1,
ZSCAN18, ADH1C, SLC38A4, NDN, ITM2A, DPP8, AKT3, BAMBI, LDB3, DCN, PFN2, STAT1, PANK2, VPREB1, TMEM230, NACC2, SPA17, SOX11, CD36, CHPT1, ZC3H13, GPRASP1, CANT1, BTBD3, FOXG1,
CCR1, ATP5MJ, TOX3, IDH3B, CYP3A7, ROPN1B, NR2F1, TCEAL2, PLP1, TESC, IL33, GAS1, MYOC, REV3L, PMP2, TFPI, PRKCA, PPP3CA, SETBP1, EPRS1, UGT2B4, SMARCA2, SLC4A4, CSF2RB, HLTF

Decreased expression (250):
PDZK1IP1, NPTX2, IL32, CD55, P3H2, ASS1, NDRG1, IGFBP2, TTC39A, COXFA4L2, XIC, LPCAT1, RGCC, TAGLN2, BCAT2, SERPINI1, CA12, PAEP, GJA1, PTK7, DHCR24, DUSP5, LGALS2, TCEAL9, CYB5A,
AQP3, NDFIP1, TNNT1, SIRT3, CLU, ENPP2, THY1, CRABP2, PGGHG, BEX3, PAPSS2, PRSS8, PEA15, TYMP, CYP2B6, TMEM176B, GUCY2C, NVL, SHMT2, VEGFA, DNAJA3, SFTPC, TPST2, MRPS2, ITPR1,
SLC6A8, OLFML2A, EGLN3, KLK1, TBC1D9, TUBB2A, SLC1A3, CHST2, RNF19B, CCL20, ABLIM1, RTN2, P2RX4, FXYD2, GSTA1, RHOB, TRIB3, WT1, KRT1, ARHGAP29, UBB, GCH1, FOLR1, CLDND1, ANKS1B,
EZR, NKX2-1, RNASE1, LRRC15, SPRR2B, CASP10, RAB20, FOSL2, NXN, NIT1, SOCS1, CAPG, OPN3, CUL7, CIT, TRPV2, SLC38A1, SPRED2, EIF1AX, HPN, TWIST1, HOMER3, TARP, BPIFA1, DLK1,
SFTPD, ATP1A1, PI4KA, SLC7A8, SOCS3, CAMKK2, GAL, MYO1B, PEG10, TPM4, RXRA, CHRNA1, C1orf115, BCL11A, ATF3, ALOX15B, TEAD4, CA2, FKBP4, HSPB8, SEZ6L2, PRCC, DGKZ, SPTSSA, SHC1,
AIM2, SLC39A8, MXI1, BIK, AKR7A3, HSPA4L, TSR1, SHROOM2, PLD3, PCDH17, ESYT1, GATAD2A, RAB9A, H2BC5, DNAJC12, PELI1, ATP7A, HPCAL1, ESR1, RHCG, HMGCS1, BLTP2, EMP2, SERPINB4, RAPGEF5,
HYOU1, ABCA3, IL7R, RRAS2, AUTS2, C1orf56, HSD11B2, SERPINH1, RNPS1, CEMIP, GMPR, CACNA2D2, RGS16, CAMK1, CDC6, DEAF1, RELB, EMX2, SLC3A1, MID1IP1, GAB2, ADGRG2, SMG7, ATP6V1B2, GLUL,
NOTCH2, MGRN1, PDP1, E2F2, NR4A3, PSEN2, FAM117A, POLR3C, SBF1, GAS6, CHST1, MEX3D, CA9, SSBP3, NFKB2, CD70, DENND5A, AHCYL2, COL11A1, SLC16A1, NECTIN2, RASGRP1, NPRL3, HILPDA, CTNND1,
ASNS, HLX, CDHR5, SPINK5, AMOTL2, SLC34A2, SYNPO, PBX3, PRR14, MMP13, ZNF395, USP13, TMEM14A, CHKB, RAB11FIP1, CRYM, SIX2, RARRES2, MYC, MED15, RNF115, ADCY9, KPNB1, GSPT1, NNMT,
PPP1R13L, SREBF2, RETREG1, LAMP3, CHRNA3, SRRM2, ILF2, BATF3, SIAH2, SNAP29, RNF167, KLK8, NELL2, TESK1, CLASRP, IL15RA, ECHDC3, KDELR1, CNN3, RPS6KB1, B4GALT3, CDH11, CA11, ZNF768, CCN3

Link: https://ncbi.nlm.nih.gov/gene/133686
